Organism: Homo sapiens
Source: Harmonizome dataset Tahoe Therapeutics Tahoe 100M Perturbation Atlas
Set type: drug perturbation
Association: gene-drug perturbation associations by differential expression of gene following drug perturbation
Measurement: gene expression by RNA-seq

Increased expression (100):
- MDM2 (MDM2 proto-oncogene)
- RPS6 (ribosomal protein S6)
- AXL (AXL receptor tyrosine kinase)
- RNF213 (ring finger protein 213)
- FTH1 (ferritin heavy chain 1)
- FLNA (filamin A)
- CA12 (carbonic anhydrase 12)
- RPS2 (ribosomal protein S2)
- HSP90AB1 (heat shock protein 90 alpha family class B member 1)
- IGFBP3 (insulin like growth factor binding protein 3)
- HSP90AA1 (heat shock protein 90 alpha family class A member 1)
- ANXA4 (annexin A4)
- POLR2A (RNA polymerase II subunit A)
- RPS19 (ribosomal protein S19)
- RPL4 (ribosomal protein L4)
- TPI1 (triosephosphate isomerase 1)
- RIN2 (Ras and Rab interactor 2)
- PCBP2 (poly(rC) binding protein 2)
- NDRG1 (N-myc downstream regulated 1)
- GPRC5A (G protein-coupled receptor class C group 5 member A)
- KCNMA1 (potassium calcium-activated channel subfamily M alpha 1)
- SRRM2 (serine/arginine repetitive matrix 2)
- CSNK1G1 (casein kinase 1 gamma 1)
- AUTS2 (activator of transcription and developmental regulator AUTS2)
- RRM2B (ribonucleotide reductase regulatory TP53 inducible subunit M2B)
- EGFR (epidermal growth factor receptor)
- PRKCA (protein kinase C alpha)
- ZMYND8 (zinc finger MYND-type containing 8)
- FBXO22 (F-box protein 22)
- TNFRSF10A (TNF receptor superfamily member 10a)
- RPS12 (ribosomal protein S12)
- EEF2 (eukaryotic translation elongation factor 2)
- SPECC1 (sperm antigen with calponin homology and coiled-coil domains 1)
- H1-0 (H1.0 linker histone)
- TNFRSF10B (TNF receptor superfamily member 10b)
- ASAP1 (ArfGAP with SH3 domain, ankyrin repeat and PH domain 1)
- ESYT2 (extended synaptotagmin 2)
- EEF1A1 (eukaryotic translation elongation factor 1 alpha 1)
- HSPA8 (heat shock protein family A (Hsp70) member 8)
- IGFBP4 (insulin like growth factor binding protein 4)
- RPS17 (ribosomal protein S17)
- SERPINE1 (serpin family E member 1)
- MCL1 (MCL1 apoptosis regulator, BCL2 family member)
- NXN (nucleoredoxin)
- UACA (uveal autoantigen with coiled-coil domains and ankyrin repeats)
- AHNAK (AHNAK nucleoprotein)
- NUCKS1 (nuclear casein kinase and cyclin dependent kinase substrate 1)
- MACF1 (microtubule actin crosslinking factor 1)
- PFKFB3 (6-phosphofructo-2-kinase/fructose-2,6-biphosphatase 3)
- PRRC2C (proline rich coiled-coil 2C)
- ABCC2 (ATP binding cassette subfamily C member 2)
- DSPP (dentin sialophosphoprotein)
- NFE2L1 (NFE2 like bZIP transcription factor 1)
- COL7A1 (collagen type VII alpha 1 chain)
- SLC7A5 (solute carrier family 7 member 5)
- PTMA (prothymosin alpha)
- YBX3 (Y-box binding protein 3)
- ABTB3 (ankyrin repeat and BTB domain containing 3)
- PGAM4 (phosphoglycerate mutase family member 4)
- MORC4 (MORC family CW-type zinc finger 4)
- GBE1 (1,4-alpha-glucan branching enzyme 1)
- POLH (DNA polymerase eta)
- HDGF (heparin binding growth factor)
- RPS3 (ribosomal protein S3)
- SHANK2 (SH3 and multiple ankyrin repeat domains 2)
- IGFBP1 (insulin like growth factor binding protein 1)
- SULF2 (sulfatase 2)
- PNN (pinin, desmosome associated protein)
- NTN1 (netrin 1)
- SRPK2 (SRSF protein kinase 2)
- TNS1 (tensin 1)
- NHSL1 (NHS like 1)
- PKM (pyruvate kinase M1/2)
- PLAU (plasminogen activator, urokinase)
- GK (glycerol kinase)
- MAST4 (microtubule associated serine/threonine kinase family member 4)
- NPM1 (nucleophosmin 1)
- XPC (XPC complex subunit, DNA damage recognition and repair factor)
- GSE1 (Gse1 coiled-coil protein)
- TRAPPC9 (trafficking protein particle complex subunit 9)
- YWHAG (tyrosine 3-monooxygenase/tryptophan 5-monooxygenase activation protein gamma)
- CCNL1 (cyclin L1)
- MLEC (malectin)
- PPM1D (protein phosphatase, Mg2+/Mn2+ dependent 1D)
- ABR (ABR activator of RhoGEF and GTPase)
- TIGAR (TP53 induced glycolysis regulatory phosphatase)
- NCOR2 (nuclear receptor corepressor 2)
- SYNE2 (spectrin repeat containing nuclear envelope protein 2)
- ZFHX3 (zinc finger homeobox 3)
- HSDL2 (hydroxysteroid dehydrogenase like 2)
- DDB2 (damage specific DNA binding protein 2)
- CAPN2 (calpain 2)
- VEGFA (vascular endothelial growth factor A)
- PLD5 (phospholipase D family member 5)
- CD46 (CD46 molecule)
- LARGE1 (LARGE xylosyl- and glucuronyltransferase 1)
- DSTN (destrin, actin depolymerizing factor)
- TNIP1 (TNFAIP3 interacting protein 1)
- CDC42BPB (CDC42 binding protein kinase beta)
- RPL28 (ribosomal protein L28)

Decreased expression (100):
ARHGAP26, PHLDB2, KYNU, ANXA2, ITGB1, CRIM1, FNDC3B, PDE10A, AKAP12, KCTD9, PDE4D, OSMR, ERO1A, ACTG1, BMAL2, NCOA7, ARIH1, SPAG9, BIRC3, BIRC6, TRIO, TFPI, TM4SF1, RPLP1, ECT2,
FMNL2, VCL, MT1X, FTL, VEZT, TXNRD1, MORF4L2, ARHGAP5, PALM2AKAP2, USP34, ACTN4, RASA2, SMURF2, SPTBN1, NRIP1, PGK1, SRGAP1, USP3, KDM3A, PAPPA, SP100, CYP24A1, ARL6IP1, SMAD3, MKLN1,
COXFA4L3, UBC, TBC1D8, USP9X, NF1, RPS24, ANXA1, FGD6, JMJD1C, GFPT1, ABL2, GLIS3, DGKD, ELL2, NAV2, ZSWIM6, NEDD4, RB1CC1, UBR5, HSPA5, LDHA, KPNB1, RAD21, COPB1, CLINT1,
GOLGA4, KIRREL3, WDR45B, RAB10, EXT1, RNF145, LRRFIP1, ATP2B1, CLTC, AKAP13, KLF6, DCBLD2, LMAN1, AGFG1, BTG1, FBXL2, RPL23, PNPT1, KLF7, DOCK4, MT2A, USP47, UBA2, PDLIM5, COG5

Gene list: Epirubicin (hydrochloride)_A549
Epirubicin (hydrochloride) perturbation in A549 cell line (Tahoe Therapeutics)
